Organism: Homo sapiens
Source: Harmonizome dataset Tahoe Therapeutics Tahoe 100M Perturbation Atlas
Set type: drug perturbation
Association: gene-drug perturbation associations by differential expression of gene following drug perturbation
Measurement: gene expression by RNA-seq

Increased expression (100):
LRCH1, B4GALT5, FTH1, C6orf132, SMAD3, AREG, LCN2, SPTBN1, NFAT5, MLPH, INTS6, SIPA1L2, SHB, LUC7L3, FTL, SOX9, EFNB2, RPS6, DSCAM, RNF43, DNAJC3, SRRM2, CTNND1, NRIP1, MAN1A1,
PABPC1, MT2A, RPS8, HSP90AA1, BRD4, RPL23, NCOR2, RPL9, SLC2A1, SPRED1, RPS12, DHRS3, ARGLU1, LIMA1, RPS3, PDZD8, PKM, TNFRSF21, AKAP13, YAP1, DNAJC15, FZR1, TUFT1, IFNGR1, VCL,
GPRC5A, HLA-A, PHLDA1, RPL37A, RPLP1, RBM25, ITGA2, RPL26, PHC3, STK24, VEGFA, RPL21, ITGA3, ZNF703, SPINT1, EREG, RPS17, HSPH1, UBAP2, DIAPH1, JUP, TRIM25, TACSTD2, ZC3H13, DIP2B,
N4BP2L2, HS2ST1, ZNFX1, RFFL, RPS2, BCLAF1, CSNK1A1, TSC22D2, BCL2L1, MAP7, HIVEP2, RPL30, CLOCK, RPL31, ZFP36L1, CDK5RAP3, EEF2, USP36, GPCPD1, UQCRB, PRPF40A, UBAP1, CELF1, BRD2, DCAF7

Decreased expression (100):
- GMDS (GDP-mannose 4,6-dehydratase)
- PARP14 (poly(ADP-ribose) polymerase family member 14)
- ZMYND8 (zinc finger MYND-type containing 8)
- LYZ (lysozyme)
- STAT1 (signal transducer and activator of transcription 1)
- SYNE2 (spectrin repeat containing nuclear envelope protein 2)
- EPSTI1 (epithelial stromal interaction 1)
- BTBD9 (BTB domain containing 9)
- MBNL2 (muscleblind like splicing regulator 2)
- SPATA13 (spermatogenesis associated 13)
- ARHGAP26 (Rho GTPase activating protein 26)
- HSPA5 (heat shock protein family A (Hsp70) member 5)
- EGLN3 (egl-9 family hypoxia inducible factor 3)
- SCD (stearoyl-CoA desaturase)
- NPSR1 (neuropeptide S receptor 1)
- ITGA6 (integrin subunit alpha 6)
- RIGI (RNA sensor RIG-I)
- ZBTB20 (zinc finger and BTB domain containing 20)
- ZKSCAN1 (zinc finger with KRAB and SCAN domains 1)
- TPT1 (tumor protein, translationally-controlled 1)
- ATP1B1 (ATPase Na+/K+ transporting subunit beta 1)
- SQSTM1 (sequestosome 1)
- HSP90B1 (heat shock protein 90 beta family member 1)
- MX1 (MX dynamin like GTPase 1)
- DDX60 (DExD/H-box helicase 60)
- PTMA (prothymosin alpha)
- PRKCA (protein kinase C alpha)
- PLA2G2A (phospholipase A2 group IIA)
- CANX (calnexin)
- MAML2 (mastermind like transcriptional coactivator 2)
- TSHZ2 (teashirt zinc finger homeobox 2)
- HLA-E (major histocompatibility complex, class I, E)
- TRIO (trio Rho guanine nucleotide exchange factor)
- PATJ (PATJ crumbs cell polarity complex component)
- PLSCR1 (phospholipid scramblase 1)
- XAF1 (XIAP associated factor 1)
- SP100 (SP100 nuclear body protein)
- ARHGEF38 (Rho guanine nucleotide exchange factor 38)
- FOS (Fos proto-oncogene, AP-1 transcription factor subunit)
- PHF3 (PHD finger protein 3)
- MECOM (MDS1 and EVI1 complex locus)
- PDIA3 (protein disulfide isomerase family A member 3)
- NAALADL2 (N-acetylated alpha-linked acidic dipeptidase like 2)
- GOLGB1 (golgin B1)
- ERO1A (endoplasmic reticulum oxidoreductase 1 alpha)
- RAD51B (RAD51 paralog B)
- FNDC3A (fibronectin type III domain containing 3A)
- GFPT1 (glutamine--fructose-6-phosphate transaminase 1)
- IFIT3 (interferon induced protein with tetratricopeptide repeats 3)
- AP3B1 (adaptor related protein complex 3 subunit beta 1)
- ABLIM1 (actin binding LIM protein 1)
- CHST11 (carbohydrate sulfotransferase 11)
- FNDC3B (fibronectin type III domain containing 3B)
- IGF1R (insulin like growth factor 1 receptor)
- ATP2C2 (ATPase secretory pathway Ca2+ transporting 2)
- NEDD9 (neural precursor cell expressed, developmentally down-regulated 9)
- MX2 (MX dynamin like GTPase 2)
- NCOA7 (nuclear receptor coactivator 7)
- HLA-B (major histocompatibility complex, class I, B)
- GRK3 (G protein-coupled receptor kinase 3)
- NT5C3A (5'-nucleotidase, cytosolic IIIA)
- EZR (ezrin)
- MUC20 (mucin 20, cell surface associated)
- CSTPP1 (centriolar satellite-associated tubulin polyglutamylase complex regulator 1)
- H1-0 (H1.0 linker histone)
- EPS8 (EGFR pathway substrate 8, signaling adaptor)
- FUT8 (fucosyltransferase 8)
- RHOBTB3 (Rho related BTB domain containing 3)
- INPP4B (inositol polyphosphate-4-phosphatase type II B)
- LMO7 (LIM domain 7)
- LAMA4 (laminin subunit alpha 4)
- ASH1L (ASH1 like histone lysine methyltransferase)
- IGFBP3 (insulin like growth factor binding protein 3)
- TFRC (transferrin receptor)
- COPB2 (coat protein complex I subunit beta 2)
- SNTB1 (syntrophin beta 1)
- ARFGEF2 (ARF guanine nucleotide exchange factor 2)
- STS (steroid sulfatase)
- RABGAP1L (RAB GTPase activating protein 1 like)
- RAB11FIP1 (RAB11 family interacting protein 1)
- RAB7A (RAB7A, member RAS oncogene family)
- IFIT2 (interferon induced protein with tetratricopeptide repeats 2)
- LDLRAD4 (low density lipoprotein receptor class A domain containing 4)
- KIF16B (kinesin family member 16B)
- GRIN2B (glutamate ionotropic receptor NMDA type subunit 2B)
- LCORL (ligand dependent nuclear receptor corepressor like)
- CALR (calreticulin)
- PCK1 (phosphoenolpyruvate carboxykinase 1)
- BRCA2 (BRCA2 DNA repair associated)
- MKI67 (marker of proliferation Ki-67)
- PARP4 (poly(ADP-ribose) polymerase family member 4)
- CXCL8 (C-X-C motif chemokine ligand 8)
- CCDC146 (coiled-coil domain containing 146)
- SAMD9L (sterile alpha motif domain containing 9 like)
- MXD1 (MAX dimerization protein 1)
- FNIP1 (folliculin interacting protein 1)
- SEC31A (SEC31 homolog A, COPII component)
- SLC44A1 (solute carrier family 44 member 1)
- GAPDH (glyceraldehyde-3-phosphate dehydrogenase)
- JAK1 (Janus kinase 1)

Gene list: Futibatinib_COLO 205
Futibatinib perturbation in COLO 205 cell line (Tahoe Therapeutics)
